Set: Genes Changed In Microglial Cells Of R6/2 Vs WT PMID32681824
Species: Mus musculus
Database: Enrichr library HDSigDB Mouse 2021
Study: PMID:32681824
Set type: gene signatures collected for Huntington's disease research
Resource: https://www.hdinhd.org/

Genes (56):
P2ry12, Penk, Spag5, Lrmda, Ccnd3, Sparc, Hspa8, Camk1d, Ctss, Sgcz, Hexb, Grid2, Lsamp, Tenm2, Klf12, Arpp21, Ttr, Plp1, Lrp1b, Dlg2, Serinc1, Lgmn, Ubb, Ptprj, Hsp90ab1,
Scn4b, Robo1, Arhgap5, Pde10a, Ppp3ca, Nav2, Rtn1, Selplg, Cx3cr1, Atp1b1, Bank1, Mgat4c, Atp2b1, Kcnma1, Plcl2, Cst3, Zeb2, Phactr1, Gpr34, Tmcc3, Nrxn3, Pcp4, Nrxn1, Epb41l2, Kcnip4,
Pcdh9, Numb, Spock3, C1qa, Slc1a3, Ly86
